# Pemigatinib_LS 180

Organism: Homo sapiens
Source: Harmonizome dataset Tahoe Therapeutics Tahoe 100M Perturbation Atlas
Set type: drug perturbation
Association: gene-drug perturbation associations by differential expression of gene following drug perturbation
Measurement: gene expression by RNA-seq

Pemigatinib perturbation in LS 180 cell line (Tahoe Therapeutics)

Increased expression (100):
- SLC12A2 (solute carrier family 12 member 2)
- GAPDH (glyceraldehyde-3-phosphate dehydrogenase)
- PTMA (prothymosin alpha)
- GMDS (GDP-mannose 4,6-dehydratase)
- HSP90AA1 (heat shock protein 90 alpha family class A member 1)
- AGAP1 (ArfGAP with GTPase domain, ankyrin repeat and PH domain 1)
- ITPR2 (inositol 1,4,5-trisphosphate receptor type 2)
- HSPD1 (heat shock protein family D (Hsp60) member 1)
- ATP1B1 (ATPase Na+/K+ transporting subunit beta 1)
- LDHA (lactate dehydrogenase A)
- AFF1 (ALF transcription elongation factor 1)
- GOLGA4 (golgin A4)
- ALCAM (activated leukocyte cell adhesion molecule)
- MED13 (mediator complex subunit 13)
- EXT1 (exostosin glycosyltransferase 1)
- TRIM2 (tripartite motif containing 2)
- HSP90AB1 (heat shock protein 90 alpha family class B member 1)
- FTL (ferritin light chain)
- P4HA1 (prolyl 4-hydroxylase subunit alpha 1)
- EEF2 (eukaryotic translation elongation factor 2)
- CLCN3 (Cl-/H+ antiporter 3)
- EEF1A1 (eukaryotic translation elongation factor 1 alpha 1)
- NEBL (nebulette)
- TBL1XR1 (TBL1X/Y related 1)
- PHLPP1 (PH domain and leucine rich repeat protein phosphatase 1)
- TXNIP (thioredoxin interacting protein)
- PABPC1 (poly(A) binding protein cytoplasmic 1)
- ATP2B1 (ATPase plasma membrane Ca2+ transporting 1)
- ITGA6 (integrin subunit alpha 6)
- ZNRF3 (zinc and ring finger 3)
- TTC3 (tetratricopeptide repeat domain 3)
- PDZD8 (PDZ domain containing 8)
- ZFAND3 (zinc finger AN1-type containing 3)
- SEC31A (SEC31 homolog A, COPII component)
- DYRK1A (dual specificity tyrosine phosphorylation regulated kinase 1A)
- RHOA (ras homolog family member A)
- FBXW7 (F-box and WD repeat domain containing 7)
- ARHGAP21 (Rho GTPase activating protein 21)
- SLC7A11 (solute carrier family 7 member 11)
- PTEN (phosphatase and tensin homolog)
- PIP5K1B (phosphatidylinositol-4-phosphate 5-kinase type 1 beta)
- CTNNB1 (catenin beta 1)
- FNDC3B (fibronectin type III domain containing 3B)
- MATR3 (matrin 3)
- LOC112694756 (uncharaterized LOC112694756)
- PTBP3 (polypyrimidine tract binding protein 3)
- EPCAM (epithelial cell adhesion molecule)
- IARS1 (isoleucyl-tRNA synthetase 1)
- CADPS (calcium dependent secretion activator)
- UBE2H (ubiquitin conjugating enzyme E2 H)
- TGFBR2 (transforming growth factor beta receptor 2)
- WHRN (whirlin)
- ATXN1 (ataxin 1)
- CD2AP (CD2 associated protein)
- ADGRV1 (adhesion G protein-coupled receptor V1)
- CENPF (centromere protein F)
- LGR4 (leucine rich repeat containing G protein-coupled receptor 4)
- ARHGAP26 (Rho GTPase activating protein 26)
- GFPT1 (glutamine--fructose-6-phosphate transaminase 1)
- PUM1 (pumilio RNA binding family member 1)
- TPI1 (triosephosphate isomerase 1)
- BRD2 (bromodomain containing 2)
- RNF145 (ring finger protein 145)
- GPBP1L1 (GC-rich promoter binding protein 1 like 1)
- ZSWIM6 (zinc finger SWIM-type containing 6)
- MBNL1 (muscleblind like splicing regulator 1)
- FHIP1A (FHF complex subunit HOOK interacting protein 1A)
- TUBA1B (tubulin alpha 1b)
- AKAP13 (A-kinase anchoring protein 13)
- P4HB (prolyl 4-hydroxylase subunit beta)
- ACTR3 (actin related protein 3)
- ETNK1 (ethanolamine kinase 1)
- BTBD9 (BTB domain containing 9)
- GAREM1 (GRB2 associated regulator of MAPK1 subtype 1)
- CRY1 (cryptochrome circadian regulator 1)
- RC3H1 (ring finger and CCCH-type domains 1)
- TGFBR3 (transforming growth factor beta receptor 3)
- ANKRD11 (ankyrin repeat domain 11)
- VTI1A (vesicle transport through interaction with t-SNAREs 1A)
- SSR1 (signal sequence receptor subunit 1)
- EPHB2 (EPH receptor B2)
- ARIH1 (ariadne RBR E3 ubiquitin protein ligase 1)
- TMEM123 (transmembrane protein 123)
- EIF1 (eukaryotic translation initiation factor 1)
- XRCC5 (X-ray repair cross complementing 5)
- NBAS (NBAS subunit of NRZ tethering complex)
- JUN (Jun proto-oncogene, AP-1 transcription factor subunit)
- MARCHF3 (membrane associated ring-CH-type finger 3)
- PARD3B (par-3 family cell polarity regulator beta)
- PRELID2 (PRELI domain containing 2)
- PTGES3 (prostaglandin E synthase 3)
- EIF4G2 (eukaryotic translation initiation factor 4 gamma 2)
- MAP4 (microtubule associated protein 4)
- BIRC6 (baculoviral IAP repeat containing 6)
- HNRNPM (heterogeneous nuclear ribonucleoprotein M)
- LNPEP (leucyl and cystinyl aminopeptidase)
- CNOT1 (CCR4-NOT transcription complex subunit 1)
- RLF (RLF zinc finger)
- NUP58 (nucleoporin 58)
- CDK6 (cyclin dependent kinase 6)

Decreased expression (100):
- NPSR1 (neuropeptide S receptor 1)
- CD55 (CD55 molecule (Cromer blood group))
- VCL (vinculin)
- TPT1 (tumor protein, translationally-controlled 1)
- ITGA2 (integrin subunit alpha 2)
- CEMIP (cell migration inducing hyaluronidase 1)
- FLNB (filamin B)
- HSPA5 (heat shock protein family A (Hsp70) member 5)
- PITPNC1 (phosphatidylinositol transfer protein cytoplasmic 1)
- PTPRR (protein tyrosine phosphatase receptor type R)
- PDLIM5 (PDZ and LIM domain 5)
- ANXA2 (annexin A2)
- LAMA4 (laminin subunit alpha 4)
- ANTXR2 (ANTXR cell adhesion molecule 2)
- PDE4D (phosphodiesterase 4D)
- GPRC5A (G protein-coupled receptor class C group 5 member A)
- GREB1L (GREB1 like retinoic acid receptor coactivator)
- TNS4 (tensin 4)
- TPM4 (tropomyosin 4)
- PTPRB (protein tyrosine phosphatase receptor type B)
- MAML2 (mastermind like transcriptional coactivator 2)
- SLC35F3 (solute carrier family 35 member F3)
- EGFR (epidermal growth factor receptor)
- PALLD (palladin, cytoskeletal associated protein)
- IER3 (immediate early response 3)
- B4GALNT3 (beta-1,4-N-acetyl-galactosaminyltransferase 3)
- ITGB1 (integrin subunit beta 1)
- KIAA1217 (KIAA1217)
- CYP3A5 (cytochrome P450 family 3 subfamily A member 5)
- HSP90B1 (heat shock protein 90 beta family member 1)
- KLK10 (kallikrein related peptidase 10)
- LYZ (lysozyme)
- SLC38A1 (solute carrier family 38 member 1)
- LAMB3 (laminin subunit beta 3)
- MDM2 (MDM2 proto-oncogene)
- SPON1 (spondin 1)
- SH3D19 (SH3 domain containing 19)
- BACE2 (beta-secretase 2)
- MUC5AC (mucin 5AC, oligomeric mucus/gel-forming)
- HMGA1 (high mobility group AT-hook 1)
- TMSB10 (thymosin beta 10)
- NDRG1 (N-myc downstream regulated 1)
- ATXN7L1 (ataxin 7 like 1)
- BCL2L1 (BCL2 like 1)
- MPRIP (myosin phosphatase Rho interacting protein)
- RPL9 (ribosomal protein L9)
- DKK1 (dickkopf Wnt signaling pathway inhibitor 1)
- RNF217 (ring finger protein 217)
- GRIN2B (glutamate ionotropic receptor NMDA type subunit 2B)
- F3 (coagulation factor III, tissue factor)
- S100P (S100 calcium binding protein P)
- RPS8 (ribosomal protein S8)
- GCC2 (GRIP and coiled-coil domain containing 2)
- TRIO (trio Rho guanine nucleotide exchange factor)
- SOX4 (SRY-box transcription factor 4)
- FHL2 (four and a half LIM domains 2)
- KRT18 (keratin 18)
- DOCK5 (dedicator of cytokinesis 5)
- ICA1 (islet cell autoantigen 1)
- AGR2 (anterior gradient 2, protein disulphide isomerase family member)
- ACTG1 (actin gamma 1)
- AKAP12 (A-kinase anchoring protein 12)
- MICAL2 (microtubule associated monooxygenase, calponin and LIM domain containing 2)
- INTS6 (integrator complex subunit 6)
- SLC2A1 (solute carrier family 2 member 1)
- THSD4 (thrombospondin type 1 domain containing 4)
- SLCO1B3-SLCO1B7 (SLCO1B3-SLCO1B7 readthrough)
- RPL12 (ribosomal protein L12)
- AHNAK (AHNAK nucleoprotein)
- ANXA3 (annexin A3)
- TBC1D22A (TBC1 domain family member 22A)
- RPL35A (ribosomal protein L35a)
- CNKSR3 (CNKSR family member 3)
- IRS2 (insulin receptor substrate 2)
- ZC3HAV1 (zinc finger CCCH-type containing, antiviral 1)
- ATP8A1 (ATPase phospholipid transporting 8A1)
- NFAT5 (nuclear factor of activated T cells 5)
- RPS27A (ribosomal protein S27a)
- CCND1 (cyclin D1)
- MGAT5 (alpha-1,6-mannosylglycoprotein 6-beta-N-acetylglucosaminyltransferase)
- MUC6 (mucin 6, oligomeric mucus/gel-forming (gene/pseudogene))
- ARHGAP29 (Rho GTPase activating protein 29)
- HDAC2 (histone deacetylase 2)
- APBB2 (amyloid beta precursor protein binding family B member 2)
- ABR (ABR activator of RhoGEF and GTPase)
- FMNL2 (formin like 2)
- RIN2 (Ras and Rab interactor 2)
- KRT8 (keratin 8)
- ISG15 (ISG15 ubiquitin like modifier)
- TBC1D8 (TBC1 domain family member 8)
- MYH9 (myosin heavy chain 9)
- ARHGAP6 (Rho GTPase activating protein 6)
- LPP (LIM domain containing preferred translocation partner in lipoma)
- TNFAIP8 (TNF alpha induced protein 8)
- ITGB4 (integrin subunit beta 4)
- CEACAM5 (CEA cell adhesion molecule 5)
- TPM1 (tropomyosin 1)
- MYO1D (myosin ID)
- SERPINE2 (serpin family E member 2)
- PMAIP1 (phorbol-12-myristate-13-acetate-induced protein 1)
